Organism: Mus musculus (genes given as human orthologs)
Source: Harmonizome dataset RummaGEO Gene Perturbation Signatures
Set type: gene perturbation
Association: gene-gene perturbation associations by differential expression of genes across RNA-seq samples from NCBI GEO
Measurement: gene expression by RNA-seq

Increased expression (687):
AASDHPPT, ABCA12, ABHD17B, ABHD3, ABRA, ABRAXAS1, ACADL, ACTR10, ACTR3, ACTR6, ADAM7, ADCYAP1, ADK, AFP, AK6, AKAP7, AKIRIN1, ALAS2, AMN1, ANAPC10, ANAPC4, ANKRD12, AP1S3, AP3M1, AP3S1,
APELA, APOC4, APOOL, ARF4, ARID4A, ARID4B, ARL1, ARL6, ARMC1, ARPC5, ARPC5L, ASB11, ASDURF, ASF1A, ATG12, ATG4A, ATG5, ATL1, ATP5MJ, ATP5MK, ATP6AP2, AUNIP, AVPR1B, AZIN1, BBIP1,
BCAP29, BCL10, BDNF, BET1, BLZF1, BNIP2, BNIP3L, BRDT, BRIX1, BTG3, BUB1, C19orf44, C1orf74, C21orf91, C4orf46, C5orf63, C6orf118, C8orf48, C8orf89, C9orf153, C9orf85, CA12, CACYBP, CAPS2, CAPZA2,
CARNMT1, CBX1, CBX3, CCAR1, CCDC112, CCDC122, CCDC138, CCDC148, CCDC174, CCDC18, CCDC43, CCDC90B, CCL1, CCNC, CCNE2, CCNH, CCT6A, CD83, CD86, CDC25C, CDC26, CDC42, CDH7, CDK5RAP1, CDO1,
CEBPZ, CELF2, CENPK, CENPL, CENPP, CENPQ, CEP43, CEP44, CEP57, CEP70, CEPT1, CETN2, CETN3, CFAP144, CFAP276, CFAP418, CFL2, CHEK1, CHEK2, CHMP2B, CHODL, CHPT1, CIRSR, CLDN1, CLDN20,
CLEC12A, CLTRN, CLXN, CMC1, CMPK1, CNTF, COL8A1, COL8A2, COMMD6, COPS2, COQ10B, CPNE9, CR1L, CRIPT, CRNKL1, CROT, CRTAM, CSN2, CTCFL, CTH, CTPS2, CTSO, CWF19L2, CYP39A1, CYP51A1,
DARS1, DCT, DDI2, DDX5, DDX50, DEGS1, DERPC, DIO1, DKC1, DMRTA1, DNAAF10, DNAJA1, DNAJB9, DNAJC21, DNAJC25, DNAJC28, DNTTIP2, DPP4, DPPA2, DRAM2, DRC9, DSTN, DUOXA1, DYNLT2, DYNLT3,
E2F5, EBAG9, EBF1, ECHDC3, EEF1AKMT2, EFCAB7, EFHB, EHF, EIF2A, EIF2S1, EIF2S2, EIF3E, EIF3J, EIF4E3, EIF4EBP3, EIF5B, ELOC, EMC2, ERI2, ERMN, ERP44, ESCO2, ESF1, ETF1, FAM133B,
FAM221A, FANCB, FANCL, FASTKD2, FBXL5, FBXO22, FBXO5, FBXW7, FGF9, FHAD1, FKBP3, FLRT3, FLT3, FNDC7, FOXD4, FST, FUNDC1, FUNDC2, FXR1, GABRA2, GCH1, GCSH, GDI2, GEMIN2, GGH,
GGNBP2, GGPS1, GIMD1, GIN1, GINS1, GLMN, GLRA3, GLRX2, GNL3, GNPDA2, GNPNAT1, GORAB, GPBP1, GPCPD1, GPM6A, GPNMB, GPR50, GPR82, GREM2, GRK4, GTF2A2, GTF2E2, GTF2H1, GTPBP4, H3-3A,
H3C13, HARBI1, HAT1, HAUS3, HDIP1, HELLS, HMGN5, HNRNPA2B1, HNRNPF, HNRNPH1, HNRNPH2, HPF1, HPGD, HPRT1, HRH1, HSF2, HSP90AA1, HSP90B1, HSPD1, HTATSF1, HYPK, IDI1, IFT25, IFT74, ING3,
INHBA, IQCB1, IRX2, IRX4, ITGB3BP, ITM2A, JRKL, KATNBL1, KBTBD3, KCTD4, KIF3A, KLF7, KRCC1, LARP7, LENEP, LGI1, LIG4, LINC02560, LPAR4, LRAT, LRIF1, LRRCC1, LRRN3, LRRTM2, LSM5,
LYPLA1, MACIR, MACROD2, MAGOHB, MAGT1, MAK16, MAP9, MARVELD3, MATCAP2, MATR3, MED21, MED31, MED6, MED7, MEMO1, METTL14, METTL18, METTL6, MFF, MINAR2, MINDY3, MKKS, MMRN1, MOB4, MORF4L1,
MORF4L2, MOSPD1, MPC1, MPHOSPH10, MPHOSPH6, MPHOSPH8, MRO, MRPL1, MRPL32, MRPL33, MRPL47, MRPL50, MRPS22, MSMO1, MTAP, MTDH, MTERF2, MTERF3, MTF2, MTFR2, MTHFD2, MTPAP, MUC6, MYH13, MZT1,
NAA15, NAE1, NANOG, NAP1L1, NASP, NCAPG, NDC80, NDUFAF1, NDUFAF4, NDUFB1, NDUFV2, NEB, NEFL, NEMF, NEMP2, NEXN, NFYB, NGLY1, NLRC3, NNT, NOAZFP, NOL8, NOP58, NOVA1, NPM1,
NPVF, NRN1, NSA2, NSRP1, NT5C3A, NUDT5, NUF2, NUP35, NUP37, NUP43, OCA2, ODR4, OLA1, OR2H2, OR4K5, OR4Q3, OR51S1, OR52H1, ORC2, ORC3, ORC4, ORC5, ORMDL1, OSGEPL1, OSGIN2,
OTP, PAIP1, PAIP2, PAK3, PALM3, PBDC1, PCDH20, PCLAF, PCNA, PCNP, PDCD10, PHAX, PHF14, PHF20L1, PHOSPHO2, PI4K2B, PKIA, PLAAT1, PLEKHF2, PLEKHS1, PMEL, PMPCB, PMS1, PNPT1, PNRC2,
POF1B, POLE4, POLR3K, PON1, POU4F2, POU6F2, PPIA, PPID, PPIG, PPIL4, PPP1CB, PPP1R16B, PPP1R3B, PPP1R42, PPP3R1, PPP4R2, PRDX1, PREX2, PRIM1, PRPF38A, PRSS56, PSIP1, PSMA3, PSMA5, PSMC6,
PSMD12, PSMD14, PTBP2, PTCD2, PTCD3, PTER, PTGES3, PTGR1, PTP4A1, PTPN18, PTRH2, PUS3, PVRIG, RAB11A, RAB18, RAB1A, RAB9A, RABL3, RAD51AP1, RAMAC, RAP1B, RBBP4, RBIS, RBM14-RBM4, RBM25,
RBM39, RBM48, RBM7, RBMS3, RCHY1, REP15, RER1, RFC4, RGR, RGS13, RGS17, RGS2, RGS4, RGS7BP, RHEB, RHOA, RMDN1, RND3, RNF128, RNF13, RNF138, RNF2, ROCK1, RPA3, RPF1,
RPF2, RPL22L1, RPL23, RPL5, RPL7L1, RPL9, RPP30, RPS27L, RSL1D1, RSRC2, RWDD4, RXFP1, SAMTOR, SAP18, SARNP, SCCPDH, SCGN, SCLT1, SCN9A, SCOC, SDCBP, SEC11C, SEC61G, SEC62, SELENOT,
SEPTIN7, SERPINE3, SERPINI1, SGCZ, SGK1, SGO1, SH3BGRL, SHCBP1, SKA1, SKA2, SKA3, SKAP1, SKIC8, SKP1, SLBP, SLC17A6, SLC18A2, SLC25A14, SLC35A1, SLITRK2, SMC4, SMC6, SMIM10L1, SMIM15, SMIM8,
SMNDC1, SMS, SNAP25, SNCA, SNCG, SNRNP27, SNRNP48, SNRPD1, SNRPE, SNX5, SNX6, SPATA7, SPATS1, SPDYA, SPTSSA, SREK1IP1, SRSF3, SRSF7, SSB, SUGT1, SUMO1, SWT1, SYPL1, SYT4, TAF13,
TAF15, TAF1D, TAFA1, TASP1, TATDN1, TAX1BP1, TBATA, TBC1D19, TBPL1, TCEA1, TCEAL8, TCF7L2, TCP1, TDP2, TDRD12, TECTA, TENT5A, TERF1, TEX30, TFPI, TGS1, THEM4, THOC1, THOC2, THOC7,
THUMPD3, THY1, TIFA, TIMM8A, TIMM9, TIPARP, TIPRL, TMCO1, TMED5, TMEM126A, TMEM126B, TMEM128, TMEM14A, TMEM161B, TMEM254, TMEM68, TMX1, TNNT2, TOPORS, TPM4, TRA2B, TRAPPC2, TRIM59, TRIM69, TRIP4,
TRIQK, TRMT10A, TRMT10C, TRMT11, TRMT9B, TRNT1, TRPM1, TRPT1, TSPAN12, TTC1, TTR, TXNDC9, TXNL1, TYR, TYRP1, U2SURP, UBA5, UBE2A, UBE2B, UBE2D3, UBE2L6, UBE2V2, UBE2W, UBLCP1, UCHL5,
UGP2, UIMC1, UQCRB, UQCRC2, USP14, USPL1, VBP1, VDAC3, VENTX, VPS26A, WDFY1, WDR45B, WDR75, WT1, WTAP, YIPF4, YME1L1, YTHDC1, YWHAQ, ZBTB6, ZC3H15, ZCCHC10, ZDHHC2, ZDHHC20, ZFAND4,
ZFAND5, ZFAND6, ZIC3, ZNF239, ZNF277, ZNF326, ZNF639, ZNF750, ZNF782, ZNG1A, ZSCAN21, ZUP1

Decreased expression (1232):
AACS, AADAC, AARS2, ABCB6, ABCG1, ABHD15, ABHD17A, ABHD8, ABI3, ABL1, ABTB2, ACAP3, ACE, ACLY, ACO2, ACSM1, ACTN4, ACTR1B, ADAM19, ADAMTS4, ADAMTS7, ADAT3, ADCY5, ADCY8, ADCYAP1R1,
ADGRA2, ADGRB1, ADGRB2, ADGRF3, ADGRL1, ADRM1, AEBP1, AFF2, AGAP3, AGBL5, AGPAT3, AHDC1, AJAP1, AKNA, AKT1, ALDOB, ALG1, ALG3, ALK, ALOX12B, AMBRA1, AMIGO1, ANAPC2, ANKRD13B, ANKS1A,
ANO6, ANO8, AP1B1, AP2A1, AP3D1, AP5S1, APLP1, APP, AQP2, ARF3, ARF6, ARFIP2, ARHGAP23, ARHGAP24, ARHGAP33, ARHGAP39, ARHGAP44, ARHGEF10L, ARHGEF11, ARHGEF17, ARHGEF18, ARHGEF2, ARHGEF4, ARHGEF40, ARID1A,
ARID1B, ARSB, ASIC1, ASIC2, ASIC4, ASTN2, ATCAY, ATF5, ATF6B, ATG2A, ATG9A, ATN1, ATP13A1, ATP1A1, ATP1A3, ATP6V0A1, ATP8B2, ATP9A, ATXN2L, ATXN7L2, ATXN7L3, B3GAT1, B3GNT8, B4GALNT1, B4GALNT4,
B4GALT2, BAG6, BAHCC1, BAK1, BBC3, BCAR1, BCL2L12, BCL7A, BCL9L, BCOR, BCR, BEGAIN, BICD2, BICRA, BMP1, BRD2, BRF1, BRI3, BRINP2, BRPF1, BRSK1, BRSK2, BTBD2, C11orf42, C11orf68,
C11orf96, C17orf58, C1orf116, C1QL2, C1QTNF1, C1QTNF4, C2CD2L, C2CD4C, C2CD4D, C3orf18, C8orf82, CABIN1, CACNA1G, CACNA1H, CACNA1I, CACNG3, CACNG7, CACTIN, CAD, CADM4, CALCOCO1, CAMK2N2, CAMKK1, CAMSAP3, CANT1,
CAPN15, CARM1, CASKIN2, CASZ1, CBARP, CC2D1A, CCAR2, CCDC120, CCDC142, CCDC27, CCDC61, CCDC85C, CCDC92B, CCDC97, CCKBR, CCNJL, CD81, CDC42BPB, CDC42EP1, CDH16, CDHR1, CDK16, CDK5R1, CDK5R2, CDON,
CEBPB, CELF3, CELF5, CEP170B, CERS1, CGNL1, CHADL, CHERP, CHMP7, CHPF, CHST12, CIC, CITED2, CIZ1, CLCN7, CLEC16A, CLIP2, CLIP3, CLPTM1, CLSTN1, CLUH, CMIP, CMTR1, CNIH2, CNNM1,
CNNM2, CNOT12, CNOT3, CNTFR, COG1, COL2A1, COL6A1, COPG1, COPS7A, CORO2B, CORO7, CPSF1, CRLF2, CROCC, CRTAC1, CRTC1, CRTC3, CRX, CSDC2, CSK, CSNK1G2, CTBP1, CTBP2, CTNND2, CTTNBP2,
CTU1, CTXN1, CUL7, CUL9, CUX2, CXCL14, CXXC1, CYGB, CYP26C1, DAB2IP, DACT3, DAZAP1, DBN1, DBNDD1, DBNL, DCAKD, DCHS1, DCTN1, DDA1, DDB1, DDR1, DEDD, DEGS2, DENND2A, DENND4B,
DEXI, DGKD, DGKI, DGKZ, DHCR7, DHX30, DHX32, DHX34, DHX37, DHX38, DISP3, DLG4, DLGAP2, DLGAP3, DLGAP4, DLL1, DLL4, DLX3, DMRTA2, DMWD, DNAL4, DNER, DNM1, DNM2, DNMBP,
DNMT1, DOC2B, DOCK6, DOP1B, DPAGT1, DPF1, DPF3, DPM1, DPP9, DPYSL5, DRAXIN, DROSHA, DSCAM, DSCAML1, DTX1, DUSP4, DVL2, DVL3, DYNLT5, DYRK1B, E2F1, E2F4, EBF4, ECE1, EEF2,
EEF2K, EFNA2, EFNA3, EFNB1, EFNB3, EFS, EFTUD2, EGLN1, EHD2, EID2, EIF4G1, EIF4G3, ELAC2, ELFN1, ELFN2, ELK1, ELL, ELMO2, EMC10, EMILIN2, ENC1, ENDOV, ENGASE, ENHO, ENTREP2,
EPB41L1, EPHA2, EPHA8, EPHB2, EPHB3, EPHB4, EPHB6, EPN1, EPOP, EPS15L1, EPS8L1, ERCC2, ESPN, ESRRA, ESRRB, ETV6, FAAP100, FAIM2, FAM171A2, FAM193A, FAM20C, FAM219A, FAM222A, FAM229A, FAM43B,
FAM53B, FAM89A, FAM89B, FANCE, FARP1, FASN, FASTKD4, FBLN2, FBRS, FBRSL1, FBXL16, FBXL17, FBXL19, FBXO10, FBXO31, FBXO41, FBXW4, FCSK, FGD1, FGFR1, FHIP2B, FHOD3, FIGNL2, FIZ1, FJX1,
FN1, FOSB, FOXD2, FOXJ1, FOXJ2, FOXK1, FOXO6, FOXP4, FOXS1, FRMPD1, FRS3, FURIN, FXR2, FXYD2, FYB1, FZD2, FZD8, FZR1, GAA, GABBR2, GAD1, GAK, GAL3ST3, GALNT10, GALNT2,
GALNT6, GALR1, GAS1, GAS6, GAS7, GATAD2A, GBA2, GBF1, GCN1, GDF7, GDPD5, GGA1, GIT1, GLCCI1, GLIS2, GLTP, GNAS, GOLGA2, GPA33, GPLD1, GPR157, GPR162, GPR25, GPR62, GPRIN1,
GPS1, GPSM1, GRAMD4, GRIK3, GRIK4, GRIK5, GRIN2D, GRINA, GRIP2, GRM2, GSE1, GSG1L, GSK3A, GTF3C1, GTPBP1, GTPBP3, H2AX, HAP1, HCN2, HCN4, HDAC7, HECTD3, HEMGN, HERPUD2, HGS,
HIGD1B, HJURP, HK1, HMX1, HNRNPA0, HOMER3, HOXB3, HPS1, HS6ST3, HTR6, HTRA1, HUNK, IER5, IER5L, IFITM10, IGDCC4, IGLON5, IGSF21, IGSF8, IGSF9, IL17D, IL4R, IL7R, ILF3, IMPDH1,
INHBB, INPPL1, INSM1, INSYN1, INTS1, INTS15, IPO13, IPO4, IPO9, IQCE, IQSEC1, IQSEC3, IRF2BP1, IRF2BP2, IRF2BPL, IRGQ, IRX5, ITGA3, ITGA9, ITGB4, ITGB5, ITPK1, ITPR3, JAG2, JPH3,
JPH4, JUND, JUP, KANK1, KAT2A, KATNB1, KAZN, KBTBD11, KCNA5, KCNAB2, KCNB1, KCNC1, KCNC4, KCNH2, KCNH5, KCTD1, KCTD13, KCTD15, KCTD3, KDM2B, KDM4A, KDM4B, KDM6B, KHSRP, KIAA0319L,
KIAA0513, KIAA0930, KIAA1549, KIAA1671, KIAA2013, KIF1C, KIF21B, KIF3C, KIF7, KIFC3, KIRREL3, KIT, KLC2, KLF16, KLF2, KLF4, KLHDC3, KLHL29, KLHL36, KMT2B, KRABD3, KSR1, LACTBL1, LAMC1, LAMC3,
LASP1, LDLRAP1, LEMD2, LETM1, LFNG, LGMN, LHX1, LHX2, LHX4, LIMK1, LINGO1, LINGO3, LINGO4, LIPE, LLGL1, LLGL2, LMTK1, LMTK3, LNX2, LONP1, LONRF1, LPCAT1, LPCAT2, LPCAT4, LRCH4,
LRFN1, LRFN3, LRFN4, LRP3, LRP4, LRP5, LRRC14, LRRC24, LRRC4, LRRC4B, LRRC73, LRRC75B, LRRTM1, LRTM2, LRWD1, LSR, LTBP1, LTBP3, LTBP4, LY6H, LYPLA2, LZTS2, MACROD1, MAFB, MAGEE1,
MALL, MAN1C1, MAN2B2, MANEAL, MAP1S, MAP3K10, MAP3K11, MAP3K3, MAP4K4, MAP6, MAP7D1, MAPK7, MAPK8IP2, MAPK8IP3, MARCHF3, MARCHF4, MARCHF9, MARK2, MARK4, MAST1, MAST3, MAZ, MBOAT7, MCAM, MCF2L,
MCU, MDFI, MDGA1, MED15, MED24, MED9, MEF2D, MEGF8, MEIS1, MEN1, MEP1A, MEX3B, MEX3D, MFAP2, MFN2, MFNG, MGAT1, MGAT3, MGAT5B, MGRN1, MICALL1, MIDN, MIER2, MIGA2, MLF2,
MLLT1, MLLT6, MMP14, MMP15, MMP24, MN1, MNT, MOCS3, MOGS, MOSPD3, MPV17L2, MRTFA, MSI1, MSL2, MTA1, MTCL1, MTSS1, MTSS2, MXRA7, MYCL, MYCN, MYO10, MYO7A, MZB1, NACAD,
NADK, NAF1, NAGLU, NCBP2AS2, NCDN, NCLN, NCOR2, NECTIN1, NECTIN2, NELFA, NEURL1, NEURL4, NF2, NFIC, NFIX, NIBAN2, NISCH, NKAIN1, NKD1, NKIRAS2, NLGN2, NOL4L, NOTCH1, NPEPL1, NPNT,
NR2E3, NR2F6, NRG2, NRGN, NRL, NRP2, NRTN, NRXN2, NTNG2, NTRK2, NUAK2, NUMA1, NUMBL, NUP188, NXPH4, NYAP1, NYNRIN, OBSL1, OGDH, OPTC, OS9, OSBPL10, OSBPL5, OTUD1, OTUD5,
OTUD7A, OTX2, OXA1L, OXCT2, PABPC1L2B, PACS1, PACS2, PACSIN1, PAK4, PALM, PANX2, PAPPA, PAQR3, PAQR4, PARD6B, PAX2, PC, PCBP1, PCBP4, PCDH1, PCDHGC3, PCGF2, PCK1, PCNX3, PCSK1N,
PCSK6, PDE1B, PDE4A, PDGFRA, PDK2, PDZK1IP1, PELI3, PGBD5, PHC1, PHF12, PHF13, PHF21B, PHLDB1, PHLPP1, PIAS3, PIGO, PIGT, PIK3R2, PIM3, PIP4K2B, PIP4K2C, PIP5K1C, PITPNM1, PITPNM2, PITPNM3,
PKMYT1, PKN1, PLCB3, PLCD1, PLCG1, PLEKHB2, PLEKHG5, PLEKHH3, PLEKHM2, PLPPR2, PLVAP, PLXNB1, PLXNB2, PLXND1, PNMA8B, PNRC1, PODXL2, POFUT2, POLD1, POLG, POLRMT, POMT2, POR, POU6F1, PPARD,
PPARGC1B, PPP1R13B, PPP1R13L, PPP1R16A, PPP1R26, PPP1R37, PPP1R3E, PPP1R9B, PPP2R5D, PPP5C, PPP6R1, PPP6R2, PRCC, PRDM13, PRDM8, PREX1, PRKAB1, PRKACA, PRMT2IP, PROB1, PROSER1, PROSER2, PRR12, PRR14, PRR3,
PRR36, PRR7, PRRC2A, PRRT1, PRRT3, PRRT4, PRSS53, PTCD1, PTDSS2, PTMS, PTP4A3, PTPN21, PTPN23, PTPRA, PTPRF, PTPRM, PTPRN2, PTPRS, PXK, PXN, PYGB, PYY, R3HDM2, RAB11FIP3, RAB11FIP5,
RAB6B, RADIL, RALGDS, RANBP3, RAP1GAP2, RAPGEFL1, RARA, RASA3, RASIP1, RASL10B, RAX, RBCK1, RBM15B, RBP3, RCOR2, REEP6, RELA, REPIN1, REXO1, RFX1, RGP1, RGS16, RGS3, RGS8, RHBDF1,
RHBDF2, RIN3, RING1, RIPOR1, RMND5B, RNASE12, RNF10, RNF123, RNF126, RNF157, RNF166, RNF187, RNF208, RNF31, RNF44, RNPEPL1, ROBO1, RORC, RPAP1, RPS27A, RPS6KA4, RREB1, RRP9, RTN4, RTN4RL1,
RTN4RL2, RUNX2, RUSC2, RXRA, RXRB, SALL2, SAMD1, SAMD14, SAMD4B, SAP30L, SARM1, SBF1, SBK1, SBNO2, SCAF1, SCAP, SCO2, SCRIB, SCRT1, SCRT2, SCYL1, SDK1, SEC14L1, SEC24B, SEC24C,
SELENON, SEMA3F, SEMA4B, SEMA4C, SEMA4F, SEMA5B, SEMA6B, SEMA6C, SEMA7A, SEPTIN5, SETD1B, SEZ6, SEZ6L, SEZ6L2, SF1, SF3A1, SF3A2, SF3B4, SGTA, SH2B1, SH3BP2, SH3BP4, SH3GL1, SHANK1, SHANK2,
SHISA8, SHISAL1, SHROOM3, SIDT2, SIK1, SIK3, SIPA1, SIPA1L3, SIRT6, SIX3, SIX5, SLAIN1, SLC12A1, SLC12A4, SLC12A5, SLC12A9, SLC18A1, SLC19A1, SLC1A7, SLC22A17, SLC22A2, SLC22A23, SLC22A6, SLC24A4, SLC25A10,
SLC27A1, SLC27A4, SLC29A4, SLC30A3, SLC34A1, SLC34A3, SLC38A10, SLC38A3, SLC38A7, SLC39A13, SLC39A3, SLC52A2, SLC5A11, SLC6A1, SLC6A11, SLC6A17, SLC6A8, SLC6A9, SLC7A4, SLC9A1, SLIT3, SLITRK1, SMAD7, SMARCA4, SMG9,
SMIM44, SMTN, SMURF1, SNAPC4, SNCB, SNURF, SNX22, SOBP, SORCS1, SOX12, SOX3, SOX8, SPEG, SPINT1, SPNS1, SPOCK2, SPP1, SPPL2B, SPRY4, SPRYD3, SPSB4, SPTB, SRC, SRCIN1, SREBF2,
SRM, SRPRB, SRRM3, SRRM4, SRSF4, SSBP4, SSC5D, SSH1, ST3GAL2, STK11, STRIP1, STRN4, STUM, STXBP1, SUFU, SV2A, SVOP, SYMPK, SYN3, SYNGR1, SYS1, SYT7, SYTL5, SYVN1, TACC2,
TAF4, TAFA2, TAOK2, TAPBP, TBC1D10A, TBC1D10B, TBC1D13, TBC1D22B, TBC1D24, TBC1D8, TBC1D9B, TBX2, TBX3, TCF3, TCF7L1, TCOF1, TEAD2, TECPR1, TELO2, TENT4A, TESC, TESK1, TFAP2A, TFE3, TFEB,
TGFBRAP1, THAP4, THAP7, THOP1, THRA, TICAM1, TINAG, TJAP1, TLE3, TLNRD1, TLX2, TMCC2, TMEM108, TMEM132A, TMEM132C, TMEM151B, TMEM158, TMEM161A, TMEM174, TMEM184B, TMEM200C, TMEM201, TMEM214, TMEM238, TMEM259,
TMEM276, TMEM39B, TMEM43, TMEM44, TMEM86A, TMEM94, TNFRSF1A, TNK2, TNNT3, TNRC18, TOB1, TOB2, TOM1L2, TPBGL, TPCN1, TRABD, TRAF4, TRAF7, TRAK1, TRAPPC9, TRIB1, TRIM28, TRIM62, TRIM67, TRIM8,
TRIOBP, TSC2, TSC22D4, TSSK6, TTBK2, TTC28, TTLL11, TTLL12, TTYH1, TTYH2, TTYH3, TUB, TUBB3, TUBB6, TUBG1, U2AF2, UBA1, UBAP1L, UBE2O, UBE2QL1, UBE2R2, UBQLN2, UHMK1, ULK1, UMOD,
UNC45A, UNC5A, UPF1, USF2, USP10, USP19, USP20, USP21, VARS1, VASH1, VEGFB, VOPP1, VPS35L, VPS37C, VPS9D1, VSTM2B, VSTM2L, VWC2, WBP2, WDR46, WDR54, WDR6, WDR81, WDTC1, WHRN,
WIZ, WNT10A, WNT7B, WSB2, WTIP, WWC1, WWOX, YJEFN3, YWHAG, YY1, ZBTB17, ZBTB4, ZBTB45, ZBTB47, ZBTB7A, ZBTB7B, ZC3H3, ZC3H4, ZC3H7B, ZCCHC14, ZCCHC24, ZDHHC18, ZDHHC8, ZER1, ZFAND3,
ZFP36L1, ZFP36L2, ZFP69, ZFPM1, ZFYVE1, ZHX2, ZMIZ2, ZNF219, ZNF316, ZNF319, ZNF335, ZNF362, ZNF365, ZNF385A, ZNF395, ZNF408, ZNF423, ZNF444, ZNF521, ZNF574, ZNF575, ZNF628, ZNF668, ZNF710, ZNF775,
ZNF787, ZNF853, ZNF865, ZNRF1, ZSWIM4, ZSWIM8, ZXDC

Gene set: GSE93674_2_v_0_ezh2_mouse
wild type non rgc strain c57/bl6 retina age p0 vs ezh2 knockout non rgc strain c57/bl6 retina age p0 (RummaGEO, )
Study: GSE93674
Link: https://rummageo.com/term-search?q=GSE93674
